Organism: Homo sapiens
Source: Harmonizome dataset Tahoe Therapeutics Tahoe 100M Perturbation Atlas
Set type: drug perturbation
Association: gene-drug perturbation associations by differential expression of gene following drug perturbation
Measurement: gene expression by RNA-seq

Increased expression (100):
NDRG1, HSP90AA1, KRT17, CXCL8, IGF2, HSP90B1, B4GALT5, ELL2, MT2A, HSP90AB1, NAV2, BRD2, RPS6, NEDD4L, SQSTM1, GBE1, DSCAM, DNAJC3, MCL1, MMAB, MYO10, FTH1, EEF2, AKAP12, ERRFI1,
ZNF292, RPS12, HNRNPA2B1, FLNB, IGF2BP2, PDIA3, ROBO2, CDH13, FZR1, HIVEP2, AHNAK, HIPK2, DNAJB1, PHC3, NPM1, DSPP, ARHGAP26, HSPA5, ABTB2, PPP1R15A, GOLGA4, FMNL2, HSPH1, RIGI, ABL2,
TBL1XR1, TPT1, RBM39, MAGI2, HOOK2, OSBP, RPL12, NUMB, P4HA1, FNBP4, TNFRSF10B, PAPOLA, JUN, EEF1A1, TSC22D2, COPB1, CANX, ITCH, GPHN, NRIP1, MAP2K4, RPL37A, ACTG1, ASAP2, CPEB2,
SERPINE1, SLC7A11, DST, GFPT1, COL6A1, FAF1, CDK14, SERPINA1, TTC3, SEPTIN9, SPTBN1, CLIP2, ATXN1, SBF2, LOC112694756, CTBP2, MLEC, P4HB, BRAF, MYH9, MYOF, GOLT1B, RBCK1, LMAN1, PCM1

Decreased expression (100):
- LMO7 (LIM domain 7)
- MYO1E (myosin IE)
- ITGA2 (integrin subunit alpha 2)
- BACE2 (beta-secretase 2)
- ATOSA (atos homolog A)
- CEACAM6 (CEA cell adhesion molecule 6)
- OSMR (oncostatin M receptor)
- PTPN12 (protein tyrosine phosphatase non-receptor type 12)
- ANTXR2 (ANTXR cell adhesion molecule 2)
- RICTOR (RPTOR independent companion of MTOR complex 2)
- AGAP1 (ArfGAP with GTPase domain, ankyrin repeat and PH domain 1)
- SEMA3C (semaphorin 3C)
- RBM47 (RNA binding motif protein 47)
- KATNBL1 (katanin regulatory subunit B1 like 1)
- GLIS3 (GLIS family zinc finger 3)
- LAMB3 (laminin subunit beta 3)
- NPEPPS (aminopeptidase puromycin sensitive)
- PDE4D (phosphodiesterase 4D)
- TM4SF1 (transmembrane 4 L six family member 1)
- GRB10 (growth factor receptor bound protein 10)
- F3 (coagulation factor III, tissue factor)
- LAMC2 (laminin subunit gamma 2)
- SAMD4A (sterile alpha motif domain containing 4A)
- CUX1 (cut like homeobox 1)
- SVIL (supervillin)
- PHLDB2 (pleckstrin homology like domain family B member 2)
- PLAUR (plasminogen activator, urokinase receptor)
- PRSS23 (serine protease 23)
- TMCC3 (transmembrane and coiled-coil domain family 3)
- ASPH (aspartate beta-hydroxylase)
- IMMP2L (inner mitochondrial membrane peptidase subunit 2)
- EPS8 (EGFR pathway substrate 8, signaling adaptor)
- TMEM87A (transmembrane protein 87A)
- RAB31 (RAB31, member RAS oncogene family)
- ZBTB20 (zinc finger and BTB domain containing 20)
- CEACAM5 (CEA cell adhesion molecule 5)
- MUC16 (mucin 16, cell surface associated)
- ZNF217 (zinc finger protein 217)
- PATJ (PATJ crumbs cell polarity complex component)
- SMURF1 (SMAD specific E3 ubiquitin protein ligase 1)
- VCL (vinculin)
- CP (ceruloplasmin)
- DENND2C (DENN domain containing 2C)
- ANXA11 (annexin A11)
- BIRC6 (baculoviral IAP repeat containing 6)
- ERO1A (endoplasmic reticulum oxidoreductase 1 alpha)
- VCAN (versican)
- PTPRM (protein tyrosine phosphatase receptor type M)
- KCNH8 (potassium voltage-gated channel subfamily H member 8)
- BAZ2B (bromodomain adjacent to zinc finger domain 2B)
- STC1 (stanniocalcin 1)
- BPTF (bromodomain PHD finger transcription factor)
- ANXA2 (annexin A2)
- PHLDA1 (pleckstrin homology like domain family A member 1)
- IFI16 (interferon gamma inducible protein 16)
- SLC25A37 (solute carrier family 25 member 37)
- MYO5C (myosin VC)
- SERINC1 (serine incorporator 1)
- TXNIP (thioredoxin interacting protein)
- ATP2C2 (ATPase secretory pathway Ca2+ transporting 2)
- CSNK1A1 (casein kinase 1 alpha 1)
- GRAMD1B (GRAM domain containing 1B)
- PTMA (prothymosin alpha)
- CEMIP (cell migration inducing hyaluronidase 1)
- RAB11FIP1 (RAB11 family interacting protein 1)
- NCOA2 (nuclear receptor coactivator 2)
- AK1 (adenylate kinase 1)
- LIMCH1 (LIM and calponin homology domains 1)
- ABHD17C (abhydrolase domain containing 17C, depalmitoylase)
- LRRFIP1 (LRR binding FLII interacting protein 1)
- FMN1 (formin 1)
- GAPDH (glyceraldehyde-3-phosphate dehydrogenase)
- BABAM2 (BRISC and BRCA1 A complex member 2)
- LPP (LIM domain containing preferred translocation partner in lipoma)
- MACC1 (MET transcriptional regulator MACC1)
- SLC6A14 (solute carrier family 6 member 14)
- SLC7A2 (solute carrier family 7 member 2)
- YWHAZ (tyrosine 3-monooxygenase/tryptophan 5-monooxygenase activation protein zeta)
- EFNA5 (ephrin A5)
- MAST4 (microtubule associated serine/threonine kinase family member 4)
- LGALS3 (galectin 3)
- PRDM1 (PR/SET domain 1)
- TMSB10 (thymosin beta 10)
- CDCP1 (CUB domain containing protein 1)
- CCNI (cyclin I)
- GRAMD2B (GRAM domain containing 2B)
- TPM4 (tropomyosin 4)
- ARHGAP5 (Rho GTPase activating protein 5)
- IFIT3 (interferon induced protein with tetratricopeptide repeats 3)
- NCOR2 (nuclear receptor corepressor 2)
- CSGALNACT1 (chondroitin sulfate N-acetylgalactosaminyltransferase 1)
- TBC1D22A (TBC1 domain family member 22A)
- TNRC18 (trinucleotide repeat containing 18)
- BASP1 (brain abundant membrane attached signal protein 1)
- DLG1 (discs large MAGUK scaffold protein 1)
- PHIP (PHIP subunit of CUL4-Ring ligase complex)
- ITGB1 (integrin subunit beta 1)
- CDK13 (cyclin dependent kinase 13)
- PPARD (peroxisome proliferator activated receptor delta)
- SYNJ2 (synaptojanin 2)

Set: Oleic acid_NCI-H2122
Oleic acid perturbation in NCI-H2122 cell line (Tahoe Therapeutics)
